Organism: Mus musculus
Source: Enrichr library RNAseq Automatic GEO Signatures Mouse
Set type: genes differentially expressed between conditions of a GEO RNA-seq study

Up-regulated or higher (250):
Ackr4, Acox2, Acta1, Adam9, Adamts2, Adamts20, Adamts8, Adamtsl2, Adcy7, Adgre1, Adm2, Ahnak2, Akip1, Akr1b7, Akr1b8, Aldh18a1, Aldh1l2, Ankrd1, Ankrd45, Anxa1, Apol6, App, Arfgap3, Arfgef3, Arrdc3,
Asns, Atf4, Atf5, Atg13, Atp8a2, Bcat1, Bcl2, Bend4, Bgn, Bhlha15, Cadm3, Calu, Carhsp1, Ccdc68, Ccdc80, Ccl8, Ccn2, Ccn5, Cd24a, Cd300c2, Cdkn1a, Cfb, Cgref1, Chac1, Chi3l1,
Cilp, Col12a1, Col14a1, Col1a2, Col4a5, Col5a2, Col8a1, Cpeb1, Creb3, Cst3, Ctsk, Ctsz, Cyb561, Cyb5r1, Cyb5r3, Ddit3, Ddost, Derl1, Dio2, Dlg2, Dnajb11, Dnajb9, Dnajc3, Dpysl3, Eef1a1,
Lbp, Eif1a, Eif2ak3, Eprs1, Ern1, Etv5, Fam114a1, Fat1, Fbln2, Fcgr2b, Fgf21, Fhl1, Fibin, Fkbp11, Fstl1, Fxyd6, Gars1, Gask1b, Gdf6, Glce, GM10800, Gm12191, Gm9892, Golgb1, Golim4,
Golt1b, Gpm6b, H1f2, Heatr5a, Hexa, Hip1, Hmox1, Hpgds, Hspa13, Dap, Iars1, Ica1, Ifi204, Ifi27, Igf1r, Il6st, Ints3, Itgbl1, Kcnt2, Kdelr3, Lamc2, LHFP, Lhfpl2, Lpar1, Lrp13,
Ltbp2, Manf, Maoa, Mfap4, Mfap5, Mgp, Mlec, Mrc2, Mthfd2, Myh10, Myl1, Myo5a, N4bp2l1, Nabp1, Nans, Nars1, Ncam1, Ndnf, Neb, Niban1, Nlrc3, Nol8, Nox4, Npc2, Nucb2,
Nupr1, Olfml3, Ostc, Ostn, P2rx7, P3h2, P4hb, Pak3, Pamr1, Panx1, Pck2, Pcolce, Pde1a, Pdia6, Pfkp, Pgm3, Phgdh, Pi16, Pla1a, Plcg2, Plcxd2, Pon2, Postn, Ppfibp1, Ppm1e,
Prelp, Prg4, Prkab2, Prss23, Psat1, Ptn, Ptprn, Pwwp3b, Pycr1, Qsox1, Rbp1, Rnd1, Rpn2, Rtn4, S100a11, Sars1, Scn1b, Scpep1, Sdf2l1, Sec23b, Sel1l, Serpina3n, Serpinf1, Sesn2, Sfrp1,
Sh2d6, Slc1a2, Slc1a3, Slc1a5, Slc24a2, Slc38a1, Slc41a2, Slc6a9, Slc7a11, Slc7a3, Slc7a5, Slc9a9, Snap91, Snd1, Ssr3, Stxbp1, Surf4, Svep1, Syk, Tdrkh, Tenm4, Tfcp2l1, Tgfb2, Tgfb3, Timp2,
Tmbim1, Tmed2b, Tmed3, Tmem135, Tmem184c, Tmem45a, Tmem97, Tnfrsf1a, Tnfrsf1b, Tnfrsf23, Tram1, Trib3, Trim66, Tspan17, Txndc5, Uchl1, Unc13b, Uso1, Vat1, Vmn2r3, Wdfy1, Xpot, Yars1, Zfp385b, Zscan18

Down-regulated or lower (250):
2310061I04Rik, Abcc9, Abhd10, Acaa2, Acadm, Acadvl, Acat1, Acot1, Acot13, Acsl1, Acsm5, Acyp2, Adcy8, Adgrf5, Adhfe1, Adk, Aifm1, Aldh5a1, Aldh6a1, Aldh9a1, Aldob, Amd1, Apex2, Apln, Apool,
Aqp1, As3mt, Asb15, Asb5, Atp1a2, Atp2a2, Atp5f1a, Atp5f1c, Atp5f1e, Atp5mc3, Atp5me, Atp5mf, Atp5mg, Atp5mk, Atp5pb, Atp5pd, Atp5po, Auh, Bcap29, Bckdhb, Bola3, Ca14, Cacna2d1, Cadm4, Carnmt1,
Ccbe1, Ccl11, Cd300lg, Cep128, Ces1d, Cfap54, Ckmt2, Cmss1, Coq9, Cox6c, Cox7a1, Cox7b, Coxfa4, Cpeb3, Cpt2, Crat, Cs, Dbt, Decr1, Dele1, Dgat2, Dglucy, Dnajc15, Gpt, Dusp10,
Dusp16, Dusp23, Dut, Ech1, Echs1, Eci1, Eci2, Efnb3, Egflam, Emg1, Entpd5, Epas1, Etfa, Etfdh, Fh1, Fkbp4, Fyco1, Gal3st2c, Glrx5, Cycs, Gm10108, Gm31663, Gpcpd1, Gpihbp1, Gpr22,
Gsta4, Gstk1, Gstm7, Gzmm, Hadh, Hadha, Hadhb, Helt, Higd1a, Hjv, Hmgb3, Hnmt, Hnrnpa2b1, Hrc, Hsd17b10, Hsdl2, Hspa12b, Idh3b, Ifi203-ps, Impa2, Inka2, Kcnv2, Klhl23, Klk1b26, Ldhb,
Dld, Lgi1, Lgr6, Lifr, Lpcat3, Lpl, Lrpprc, Lrrc14b, Lrrc15, Lrrc39, Lrtm1, Macrod1, Magix, Maob, Mccc2, Mcee, Meox2, Mgst3, Mmd, Mmp15, Mpc2, Mrpl18, Mrpl42, Mrpl46, Mrps31,
Mrps28, Mrps9, mt-Atp6, mt-Co1, mt-Co2, mt-Co3, mt-Nd1, mt-Nd2, mt-Nd3, mt-Nd4, Mtfp1, Mtrnr2l7, Myl2, Myl3, Mylk4, Myo5c, Nadk2, Ncbp2as2, Ndufa10, Ndufa3, Ndufa5, Ndufa8, Ndufa9, Ndufaf4, Ndufb10,
Ndufb11, Ndufb3, Ndufb4, Ndufb4c, Ndufb6, Ndufb9, Ndufs1, Ndufs2, Ndufs3, Ndufs4, Ndufs6, Ndufv2, Nipsnap2, Ogdhl, P2ry1, Pah, Pcca, Pcp4l1, Pde4c, Pdss2, Penk, Pfkfb1, Pgcka1, Phf20l1, Phyh,
Plbd1, Pln, Plxnb1, Ppa2, Ppm1k, Ppp1r3b, Psme1, Pxmp2, Pxmp4, Rasgrp2, Rbfox1, Rmnd1, Rnf128, RP24-229E19.1, Rpl3l, Rsad2, Sacs, Sar1b, Cd36, Sdhc, Slc22a3, Slc25a11, Slc25a20, Slc25a4, Slf1,
Smim11, Smim26, Sod2, Sord, Spta1, Sucla2, Suclg1, Sult1a1, Svip, Tcaim, Tcim, Tfpi, Tia1, Tmem161b, Tmem82, Tnni3, Ttc19, Ttll1, Uqcrb, Uqcrc2, Uqcrfs1, Uqcrh, Ybx2, Yipf7, Zbtb37

Gene list: Effect Tmem135 Overexpression Heart GSE99522 1
Study: GSE99522
